Imiquimod (hydrochloride)_BT-474
Homo sapiens, Harmonizome dataset Tahoe Therapeutics Tahoe 100M Perturbation Atlas

Imiquimod (hydrochloride) perturbation in BT-474 cell line (Tahoe Therapeutics)

Set type: drug perturbation
Association: gene-drug perturbation associations by differential expression of gene following drug perturbation
Measurement: gene expression by RNA-seq

Increased expression (100):
NCOA3, IGFBP5, MYH9, ERBB2, HNRNPA2B1, HSP90AB1, HSPA8, CLTC, LASP1, ACSS2, NDRG1, CEMIP, HMGCS1, ERO1A, ITGA3, ADARB1, FOXO3, GPRC5A, SLC22A23, CD24, CEP250, PLEC, MUC6, UBC, DHFR,
DYNC1H1, PTPRN2, VCL, KDM7A, FAM168A, MLPH, KIF1A, YPEL2, SMAD3, HSPA5, HUWE1, FNBP1L, GSE1, MYOF, TOM1L1, EEF2, ELOVL5, UBR5, ORMDL3, P4HA1, HELZ, USP9X, AHNAK, HIF1A, MYO5B,
APP, NCKAP1, SOD2, EZR, TPM3, CFB, KIF16B, EIF4A2, KIAA1217, FAM219A, ILF3, KDM3A, FAM13A, FLNA, BNIP3L, ARFGEF2, CD164, RPL3, BZW1, GSDMB, XPO1, HNRNPU, TSPAN15, DNAJB6, PPP1R15A,
FZR1, TNFAIP2, SERPINB4, NAMPT, CTTN, DUSP16, ECT2, ZC3H11A, SMYD3, TENM2, ANXA5, TMEM41B, CLIC4, SEC23A, PHLDB2, KAZN, SPTAN1, KDM5C, FBXO32, NIBAN2, PDLIM5, ITCH, ATP8B1, ELF3, ECE1

Decreased expression (100):
RPL19, RPL23, CATSPERB, GAPDH, RPL35A, LUC7L3, TMSB10, RPL12, RPS3, ACACA, RARRES1, YWHAB, RPS19, ACTG1, RPS8, PTMA, RPL35, PLCB1, RPS6, CDK12, PRRC2C, IFI6, TRPS1, DYNLRB1, RPS12,
RPS29, PABPC1, RPL37A, RPLP1, RPL37, LOC102724023, RPS14, RPL34, NTN4, EIF5B, JMJD1C, TPT1, PPDPF, UQCRB, DNAH14, FTL, BPTF, ASPH, ANKRD12, MYL12A, MT2A, RPL9, S100P, RAB7A, SLC38A1,
P4HB, PFN1, RPL31, B2M, PFDN4, PACS1, NUCKS1, ZNFX1, GMDS, IL1RAPL2, TTC6, ASCC3, RPS24, RPL36, RPLP2, CYP1B1, EFNA5, PSMB3, RPS27, ATRX, RPL17-C18orf32, STAT1, RPL26, SON, RPS16,
SP100, RPS13, COX8A, RPL8, MDK, CALM1, INSR, HLA-B, PTPRK, RPL28, IFITM3, PABPN1, MYL12B, RPS17, GLCCI1, RPL30, RIMS2, PATJ, RPLP0, CHCHD2, SOX4, UBE2D3, FAU, RPL7A, PMP22
